Cell-essential genes in WM793
Homo sapiens, BioGRID ORCS

To identify gene hits at an FDR < 0.05, ORCS estimated FDRs for the CERES Avana dataset using customized gold-standard positive and negative sets of genes. The custom positive set included genes essential in at least 90% of cell lines in both the CERES Avana dataset (PMID:29083409) and the 10 lines included in Bertomeu et al. (PMID:29038160). The custom negative set included genes essential in zero cell lines from one of the two datasets and in <=10% of the other dataset.

Cells: WM793 (Melanoma Cell Line)
Setup: Timecourse, 21 Days
Phenotype: cell proliferation
Library: Avana (CRISPRn, knockout, Cas9)
Format: Pool, negative selection
Genes scored: 17670
Analysis: CERES
Hit criterion: Score.2 (FDR) < 0.05
Study: Meyers RM (2017), PMID 29083409

Hits (1984):
RAN, POLR2L, PSMA1, PSMD7, EEF2, PSMA6, SNRPD1, CDC123, SARS1, ANKLE2, ESPL1, TRMT112, VPS25, SRSF7, WEE1, RUVBL1, FARSB, BUB3, POLR3A, DBR1, GINS2, PSMD14, SMU1, PSMB3, RACK1,
CCT3, PRPF19, RPS11, DDX49, TBC1D3C, UTP15, NUDT21, AIRIM, RFC3, YRDC, KIF11, SNRNP200, TXNL4A, TRNT1, CDC45, LRR1, RPL23, EIF2S1, POP5, PPWD1, CHAF1B, PRPF8, RPL18, RPS20, RRM2,
SNRPB, RPS29, MASTL, CDC27, PSMB6, POLR2E, MYC, FAU, NIP7, POLR1C, DDB1, PHF5A, RUVBL2, RPP21, DPAGT1, KPNB1, DTYMK, ETF1, LSM2, PSMA3, NEDD8, RPL12, TARS1, MED11, CDK7,
SS18L2, CPSF1, COPG1, OSGEP, PRELID1, RPL37, RBM22, CDK1, SF1, INTS11, PWP2, HAUS1, CDC5L, ALDOA, HSPA9, CHMP6, ATP6V1B2, DTL, AARS1, NEDD1, CDC23, SBDS, U2AF1, LUC7L3, SF3B4,
YARS1, RPL7, BIRC5, TUBGCP2, TXN, COPB2, RFC2, TSR1, CDCA8, PCNA, RNGTT, SF3A1, RRM1, RPL4, SRSF3, SOD1, XAB2, CDC16, POLR2I, WDR82, WDR43, RPL27, COPB1, HNRNPK, SF3B3,
TRIAP1, RPS6, TOP2A, SNRPF, POLR3B, PFDN2, UBL5, MAK16, DNAJC17, NELFB, WDR18, BUD31, UTP4, ERH, CCT4, TIMELESS, POLR2A, RPA1, PSMB5, KARS1, RBM25, GAPDH, POLR3H, EIF4A1, CSNK2B,
DHX37, ANAPC11, MMS22L, ATP6V0C, PAFAH1B1, RPS16, DYNLRB1, TRAPPC1, GTF2B, ARMC7, ATP1A1, RACGAP1, RPL9, COPS3, ORC6, PSMC3, LYRM4, GINS1, PPA1, PSMA5, PSMA4, THAP1, RPL10A, PSMB4, POLR2J,
RPS15A, POLR2B, GPN2, TBC1D3H, ACTL6A, MTREX, XRCC6, URB1, TRAPPC3, RSL24D1, PSMD13, ARL2, GUK1, GGPS1, PMPCA, PRPF31, SF3A2, SAE1, ZPR1, RCC1, GPN1, BUB1B, AURKB, SFPQ, SRBD1,
RABGGTB, PDCD2, WDR75, PDRG1, NOP56, PUF60, ELP5, RPL19, PRIM1, UBTF, ATP6V1F, DONSON, PPP2R1A, HAUS5, ANAPC2, TOP3A, EIF3A, SNAPC1, CTCF, NOP2, POLR1A, MIS18A, SNAPC5, PSMD6, VCP,
ATP2A2, RPL8, LTO1, YJU2, RPL14, EIF3CL, CIAO3, U2AF2, SRSF2, PLK1, LONP1, CHMP2A, RPL5, CENPN, GSPT1, AFG2B, NUF2, RPLP2, CFAP298, QARS1, HARS1, MCM5, NMD3, NACA, NCBP2,
ATP6V0B, SF3B5, ATP6V1A, NUP93, GEMIN5, SEC13, USP36, DDX41, SNRPE, CHEK1, DUT, RPS3, ISCU, EIF2B3, PRPF38B, NARS1, TIMM10, PRPF6, NCAPG, SNRNP25, MED30, PSMG4, TRRAP, TAF6, SPC24,
WARS1, SNRPA1, RPL11, EIF3I, DDX55, SUPT6H, NOL10, INTS6, CLNS1A, CIAO1, EIF1AD, SPOUT1, MTBP, COPA, RPS9, CNOT3, XRN2, TINF2, NOL9, SNRPD2, POLR3K, RNPC3, BUD23, MTOR, DDX47,
SLC39A7, PSMC5, MVK, SEC61A1, POLR2C, PPP4C, TTC27, UBE2M, NDC80, SNW1, INTS9, RPAIN, ALG11, NFS1, RRS1, SMC2, TBCB, RPL7A, COPS5, PSMD4, TANGO6, ECD, HYOU1, EXOSC8, RPS8,
GTF2A2, MCM7, FBL, SSRP1, CHD4, ZNHIT2, DCTN5, RPE, KIF18A, PCBP1, ELP6, CDC7, CAPZB, DHX8, RPS24, MCM2, CDC20, RSL1D1, METTL16, TUBA1C, RPF2, TOMM22, NUTF2, NDOR1, MED8,
DYNC1H1, CLP1, TCP1, GNL2, WDR77, RPL27A, CPSF4, COPZ1, CHAF1A, ACTR6, ELOB, NCAPH2, POLD3, HDAC3, SUPT5H, WDR55, CCND1, DDX54, DNAJC9, PRC1, CDIPT, SNAPC3, LSM7, RPS17, DHDDS,
PFDN6, NSF, PRMT1, PDCD11, NAA50, TUBB, SNAPC2, NCAPD3, UTP20, RPS18, SDE2, ISY1, POLE, PELP1, SRP54, SNF8, MARS1, BYSL, SRSF11, TAF1C, DNM2, PSMA2, EIF4A3, DDX56, DDX42,
BRF2, ARIH1, SBNO1, TONSL, RCL1, NHLRC2, CKAP5, TARDBP, FEN1, CWC22, RAD9A, NCBP1, THOC7, CLTC, PCF11, CCNA2, TAF7, WDR7, NUP43, SMG6, DDX23, RPL18A, TRAPPC8, SCFD1, SAP30BP,
RBM14, RPN1, TRAPPC4, ELL, INTS3, ILF3, RPLP0, POLE2, ATP6V1G1, RMP64, WDR74, RPL3, IARS1, RRP12, INCENP, RPL31, PSMB2, CDK4, PRPF38A, SNU13, FCF1, ZMAT2, RANGAP1, POLR2D, EBNA1BP2,
RPL35, PPP6C, SAP18, COPE, CDK9, NUS1, NOC3L, NHP2, DHX15, IK, DHX33, RFC5, USP5, TNPO3, UBE2N, MCM4, HSPD1, PGD, PIK3C3, FNTB, ELP3, CHERP, ABCE1, PCBP2, MRTO4,
CCT2, CDC37, UBA2, WBP11, RPL24, RTCB, MED4, PAK1IP1, RPL32, BRD4, RPA2, PPP1R10, CHCHD4, GINS4, NOC4L, PKM, MNAT1, IPO11, HIRA, SNRNP70, WDR12, IMP3, RPA3, NOP10, EIF5A,
NAE1, GTPBP4, WDR1, GPS1, UBA5, ZBTB11, PES1, MED26, RPL17, HEATR1, KIN, EIF3D, POLR2G, GEMIN6, PSMD3, EXOSC6, CIAO2B, CENATAC, PTPA, TBL3, TXNRD1, CDT1, RNMT, KRR1, PABPN1,
PRELID3B, ZMAT5, EIF2B1, CHMP4B, RPS13, EIF3G, CRCP, COPS4, RPAP1, LETM1, CRNKL1, RAE1, RPAP3, NAA15, MDN1, COPS6, SLU7, UFM1, TKT, CPSF2, RPF1, WDR3, BORA, EIF5, CCT5,
BMS1, SMC3, PTPN23, DDX10, HINFP, ZNF830, UPF1, LSM3, RPP40, FARSA, POLD1, IMP4, SOX10, RABGGTA, NIFK, RPL37A, HSD17B12, RPS28, ALG2, RBM8A, XPO1, POLR3F, PSMA7, GPN3, TUT1,
NUP85, SYF2, CMTR1, SYMPK, KIF23, POLR1B, DAD1, RAD17, GTF3A, PRMT5, PCID2, PPP1R8, RPS14, EFTUD2, SNRPG, CCT8, VARS1, SSU72, SNRPC, PPAN, NSA2, SASS6, SF3B1, POLR2K, ACTR8,
DDX24, YKT6, MMS19, EXOSC5, VHL, SNRNP35, DMAP1, MFAP1, WDR5, CARS1, RPL13, ZNHIT3, POLR1E, PAXBP1, SRP14, RPTOR, HNRNPC, PAM16, KRI1, RBM17, PPP1R7, TUBG1, TFRC, DCTN6, SNRNP27,
INTS4, BANP, PSMC6, CDC6, NUCLEOLIN, GBF1, CACTIN, KANSL3, EFL1, UBR4, BRIX1, NRDE2, ARCN1, COASY, DDX21, RPS23, POLA2, VMA22, H3C15, ALG1, EIF2B2, MED1, NPLOC4, SMG1, PSMD1,
PWP1, NAT10, TRAPPC11, RPS19, ZNF574, DDX11, NLE1, SRFBP1, EPRS1, TMA16, NXF1, RBBP4, ABCF1, SCAP, METTL14, EXOSC2, PMPCB, RPS5, DARS1, TLN1, CTPS1, TOPBP1, DNAAF10, EIF3M, MED17,
RAD21, TTK, DDX18, HSPA5, TMEM258, SHQ1, CCNH, POLR2F, EP400, RPS27A, NUP133, PSMD11, HNRNPU, PHB1, RFT1, TPI1, NOP9, RPS25, IPO13, SLC7A6OS, TUBGCP3, TUBGCP5, NOP14, POLR1H, THOC1,
CENPW, EXOSC4, PGS1, RPL15, RIOK2, PPP1R12A, H2BC11, NOP16, VMP1, CD2BP2, MIS18BP1, CSE1L, PFDN1, HNRNPM, MED6, NCAPG2, PLK4, INTS1, AFG2A, MVD, RPP30, PYROXD1, PLA2G10, GMPS, SRSF1,
SON, PSMD12, SEH1L, MICOS10, NFYC, SRP72, HSPE1, TPR, RRP7A, RRN3, SUPT16H, CDAN1, BRAF, HNRNPH1, NVL, CIAPIN1, INTS5, RBM19, RIOK1, PSMB7, U2SURP, MDM2, SMNDC1, WDR70, THOC5,
YARS2, NELFA, WNK1, NOL6, IFITM2, UPF2, TMED7, SKIC8, USPL1, SNRPD3, TRAPPC5, CHMP3, SMARCB1, TSEN2, GNB1L, SART3, LCMT1, ELAC2, PPIE, TIMM13, CNIH4, TOMM40, CCNK, DDX51, EXOSC10,
NUP214, ESF1, XRCC5, RPL36, ILF2, EEF1G, EIF3E, TAF8, UBA3, PMF1, URM1, GTF2E1, SUPV3L1, PGAM1, GET1, VPS41, CDC40, SYS1, ANAPC4, AP2S1, MCM3AP, DYNC1I2, FIP1L1, VPS33A, TTC1,
LSM4, PSMG1, CDC73, DPH3, RPS15, BANF1, PRPF4, NUP205, UTP18, NAPG, PAF1, TBCD, METAP2, TTC4, CHMP5, AP2M1, TIMM44, COPS8, MED7, MBTPS1, NRBP1, MAU2, HNRNPL, GET3, EIF3B,
RBBP8, CSTF1, ATL2, SNRPB2, NSMCE3, TAF5, MAT2A, WDHD1, MAPK1, PYM1, PKMYT1, CCAR1, EIF4E, NSMCE1, RPS12, ACTR2, GINS3, RBMXL1, HMGCS1, KAT8, VPS13D, RPS3A, RBM48, DDOST, RPP14,
PPP1R2, AFG3L2, SGF29, ECT2, RNASEH2C, SENP6, NAPA, AQR, SF3B2, VPS28, UFD1, MCM6, ATP6V1C1, NUP88, TXNL4B, RTTN, TAMM41, RPL23A, STX18, PLRG1, UBE2I, TERF2, VRK1, IPO9, HSPA14,
SETD1A, KDM8, PSMD2, TBCA, RPL38, SART1, MOCS3, THOC3, UTP3, KTI12, GTF2H4, GRWD1, CPSF3, NDUFAB1, CSTF3, POLR2H, YEATS4, NOB1, C3orf38, PSMC4, URI1, PHAX, VMA12, SURF6, PREB,
CTR9, ZCRB1, UBAP1, DNAJA3, ICE2, UBC, DOHH, ERCC2, SPC25, TSEN54, ATR, CINP, INTS14, IPO7, UBE2D3, RPL26, HAUS6, AHCTF1, ZNF207, ZC3H18, NBAS, SUGP1, KDM2A, CDCA5, NUP107,
SPCS2, EIF4G2, NOLC1, MED10, ZNG1B, SMC4, CENPK, HAUS3, MED9, RMI1, EEF1A1, MPHOSPH10, HSCB, NOP58, VPS18, PEA15, CTU2, WDR46, PSMC1, AK6, LSM8, UBE2L3, TBCC, E4F1, KRABD5,
SPRTN, RPL36AL, SMN2, NCAPD2, EXOSC3, PSMG2, NUP98, FERMT2, UQCRH, METAP1, METTL3, RBM39, GFER, TIPIN, ST20-MTHFS, GNL3, TSPYL5, GRPEL1, CTDP1, XRCC3, JAZF1, PI4KA, NOL7, ENO1, FOXD4,
GMPPB, NUP160, RPL6, GEMIN4, RBBP5, KANSL2, SNIP1, HAUS4, PTPMT1, EIF3F, NUP155, DHPS, SCD, SIN3A, LSG1, ELP1, NOL8, ROMO1, LARS1, HYPK, XPO5, KCMF1, RRP1, SGO1, AKIRIN2,
ORC1, DDX20, CENPP, PTBP1, RTF2, BRF1, TOMM20, TUBA1B, TCOF1, DIS3, NUP62, EIF6, TICAM2, MAD2L2, RPAP2, TTI2, IARS2, AAMP, ESS2, MED22, TTI1, NPAT, CTNNBL1, AURKA, ACO2,
AHCY, SACM1L, RPIA, THG1L, PFN1, CUL2, EXOSC7, UFL1, TYMS, ALG14, SMC6, SF3A3, CCDC59, FDXR, FMC1-LUC7L2, SNRNP40, EIF3H, ZC3H8, ZNHIT6, OIP5, RBM42, SUMO2, SFSWAP, ARF4, CENPT,
INTS2, TEDC1, DNAJC8, STX5, NUBP2, NOP53, TAF2, ANAPC1, SNUPN, RAD51D, NRF1, ATP6V1E1, SPCS3, COG3, LCE1C, SRRM1, EWSR1, GTF3C6, TICRR, RAD51, AQP7, ZBTB35, TFIP11, MRPL21, CPSF6,
RARS1, PPP1R11, TPX2, EIF4G1, PPIL2, C19orf53, SEM1, RBBP6, MAD2L1, CHORDC1, RNASEH2A, SRP68, SPDL1, EXOSC9, TAF10, BUD13, RAC1, CMPK1, GOSR2, PTK2, PRPF40A, CWC25, NCAPH, CEP43, HJURP,
BARD1, DDX19A, CEBPZ, SKP1, SOX9, BUB1, MEPCE, TUBGCP4, CUL3, SNRNP48, PRPF3, DHFR, ANAPC5, ATRIP, GLE1, PFDN5, BOP1, DCTN3, DDX27, BRCA1, ALG1L1P, DCTN4, MRPS21, POP1, CSNK1A1,
PNO1, FBXW11, TEX10, INO80B, INTS13, SRF, SRP19, ANKRD20A2P, SKA3, DCTN2, LTV1, SEC61G, NOL12, GALP, GTF2E2, RPLP1, ORC3, TOP1, MSTO1, USP7, SF3B6, ACIN1, MED18, EGLN1, TSG101,
ACTR10, CCDC86, ACLY, RPL34, TOE1, RNPS1, RTF1, NUDC, PPIL1, CYB5R4, TAF1B, ZMYND8, PNKP, VIRMA, FAM32A, H2AX, CDC42, GTF2H1, GABPA, PHB2, LSM6, AGAP6, MCM3, ZBTB17, ADSL,
EIF2B5, RRP15, KAT5, EIF2B4, ELP2, ARFRP1, DICER1, SMG5, HGS, ANKRD49, ZNF622, PPRC1, SRSF10, POLR3C, RBM28, GTF2A1, TRMT5, BNIP1, ZNF492, FDPS, SNAPC4, PSMG3, GEMIN7, NFYB, TIMM9,
SRP9, PNN, CEP131, DDX5, ISG20L2, TPRKB, MYBBP1A, GTF3C2, LENG8, INTS7, SLC35B1, CAMLG, UTP11, USP8, EXOC3, CRKL, C1D, DR1, PDAP1, NELFCD, CCDC174, MRGBP, RPN2, ADAT2, BRD2,
RNF8, CENPC, HAMP, SLC1A5, ITGAV, LSM5, CRLS1, BDP1, TXNDC17, PPP4R2, TSEN34, NR2C2AP, SUGT1, DDX59, FTSJ3, CWF19L2, TRAIP, EIF3J, MED20, LSM10, TRPM7, DHX16, SEC16A, MIS12, GTF2H3,
KCTD10, INTS12, PSMC2, HAUS8, CXXC1, STIL, ZBTB7A, NUCB1, YJU2B, UBA52, EEF2KMT, BRCA2, EIF4B, VEZT, USP39, SNAP23, USP37, SUCO, NUMA1, MRPL53, GGTLC2, ELAVL1, CEP85, RTRAF, MED21,
TUBGCP6, DROSHA, ANAPC13, CDK2, NOC2L, TELO2, RPS21, H2BC6, KIF20A, IFITM3, PELO, C19orf25, GTF2F2, ARGLU1, SEC61B, UBR5, SEPSECS, ICE1, ELOA, NFRKB, DCLRE1B, AAAS, PDPK1, COPS2, PPIL4,
EAF1, SRCAP, MFN2, PABPC1, PSMB1, PRRC2A, OR5K2, CUL1, CLSPN, AATF, C9orf78, ILK, CHCHD1, CENPA, ARMC5, RPS2, H2BC4, TPT1, NOS1AP, RNF168, FAM25G, ACTB, PSME1, FAM86B1, NOL11,
GJA3, CEP192, ANAPC10, ZNF217, TUBE1, POLR1F, CENPH, SOCS3, BCLAF1, PPME1, MCRS1, ZCCHC9, SAMM50, SMARCE1, SDAD1, FBXO5, HEMK2, SUPT4H1, ZNF236, POLR3E, GCN1, CFDP1, TNNT2, RNF40, KNL1,
XRCC2, ATP6V1H, SREK1, SARNP, STRAP, PCYT1A, CTDNEP1, NDC1, IER3IP1, GTF3C1, DNAJC11, POTEG, TAPT1, RPS27, ATP6V1D, CDK11A, KRTAP4-2, YEATS2, SDHA, DIMT1, GPI, CAD, PPP2CA, ITGB3, RNF20,
KIF14, UROD, TGS1, PMVK, RPL28, RPL41, CDC26, RPRD1B, GARS1, INO80, NUP54, RFC4, MCMBP, UTP25, LMNA, MTPAP, DDX1, BAP1, GABPB1, DHODH, HMGN2, RGPD6, NKAPD1, TADA3, EEFSEC,
SDHD, KIF2C, NAA20, MRPL4, CAND1, INTS8, GTF3C5, MARS2, ATP5F1B, ZW10, EXOSC1, SRSF6, SRRM2, TUBD1, PDCD5, RPL17-C18orf32, EXOC7, H2BC13, OR4F4, RSRC2, RRP9, SP2, PPP2R2A, LAMTOR4, DDX52,
VCPIP1, UTP23, ZNF559, HOXD13, POP4, NPM1, LSM11, REV3L, DNTTIP2, ACTR5, CLASRP, CTAGE9, MED28, DENR, TUBB8, BCAR1, YBX1, NUBP1, PPP2R3C, NAA25, PGLS, MLST8, ACTR1A, DET1, SRPRA,
CNOT9, TSLIG3B, ADRM1, HSPE1-MOB4, RPS7, NELFE, ZNG1C, BCCIP, KIF18B, WBP1L, TFPT, TBC1D3B, GSDMA, ZNF468, PSTK, TCERG1, PPP1R15B, CYC1, KLC2, RPL30, MED19, TRA2B, PPARGC1B, CHMP1A, ARID3A,
HMGCR, CCT6A, TRMT6, MRPS5, FNBP4, PPA2, MRPL14, TBCE, HUS1, DDX6, DDX39B, BTBD9, ERCC3, TAF3, CYFIP1, MRE11, SPDYE1, NPEPPS, CFAP20, DOLK, GTF2H2C, POC1A, DDX46, CHTF8, MRPL57,
WDR25, YAE1, RPS19BP1, VAC14, CPAP, DSN1, DHX36, VARS2, EXOC5, SRPRB, RPL7L1, PRDM10, MED29, CXCL14, HMGB1, SDHAF2, ALYREF, INTS15, ATF4, NUP153, RPP38, ADAT3, POLR1G, CEP152, RANBP2,
CNOT2, MRPL18, ABT1, INTS10, CRIPTO, RNF14, NBPF3, POLD2, UCHL5, PPP1CB, ITGB7, MYO1H, NOPCHAP1, EMC3, ELOC, MXRA7, DCTN1, TERF1, YY1, CHD1, MZT1, TMEM167A, CNN2, UMPS, ZNF169,
RBAK-RBAKDN, OR7A17, KRTAP5-7, SKP2, MRPS23, ARPC3, HLA-C, TFDP1, NOM1, ATP5F1D, H3C13, DDA1, PPAT, TUBA1A, USF2, OSTC, MPHOSPH6, SOD2, H2BC14, TACC3, MYBL2, MRPL35, ZNF407, TIPRL, WDR24,
LRRC37A3, MRPS27, PPY, PNISR, MED27, BTF3, KANSL1, KLHL11, ZC3H10, GAR1, PSMD8, LIN52, DSCR4, CHMP7, MRPL10, ELMO2, CCNL1, GSTT2B, BRD8, TAF12, CYCS, PNPT1, COP1, NBEAL1, RPSA,
COX5A, SDHB, PTTG1, ATXN10, NAF1, HAPLN2, MRPL43, TMEM184A, MRPL55, PABIR1, MRPL12, PSD4, AGO2, METTL1, RHEB, SDC1, MRPL33, SCAF1, DDRGK1, PIK3R4, PPAN-P2RY11, DHX9, ARPC4, VPS16, DPF2,
POLR3D, TAF1D, H2AC12, ZNF335, IFT70A, MYADM, TSFM, URB2, MRPL45, TIMM29, VPS45, GOLGA6L6, UTP6, UFC1, OSBP, SUDS3, SLC35G6, KDSR, CCDC9, ZC3H3, PPM1G, ELOF1, RUMY2, OTOP1, ABHD11,
GLMN, PDCD6, MICOS13, STRN, OR1E2, APC, CENPE, SLC39A5, PPIA, TRAPPC2L, EEF1B2, SMC5, ANKRD11, NUDCD3, SRRT, MRPL15, CACNB3, VPS35, NXT1, NASP, ZNF253, CCDC12, UFSP2, GTF3C4, NOTCH2NLA,
ACHE, OR1D2, ATP6V0D1, KEAP1, ISCA2, BCAS2, STARD7, CTU1, RRAGA, COG1, UBXN4, PAGR1, TUBA3D, USE1, USP17L5, DDX19B, TMSB10, NUMBL, MRPL27, ZSCAN20, RND1, TMX2, DPY19L2, ORC4, EIF2S2,
KPNA6, MRPS16, GNB2, RANBP3, TTF2, PRKRIP1, EMC7, VPS51, NPIPA5, PALB2, NDUFS5, INS, MRPL39, SMARCA4, COG2, CHCHD3, BRPF1, KDM4A, NCKAP1, ELOA3BP, XRCC1, WDR48, POMP, DRAP1, ORC5,
RAB18, ZDHHC17, CLCC1, EXOC4, ATP5MF, NAA35, GOLGA6A, GTF2F1, NIPBL, CCP110, CHLSN, RFFL, NUDT4, CPNE7, PPM1E, DPY30, KATNB1, LENG1, HSF1, GMNN, NMT1, TNPO1, TADA2A, DUSP10, EXOC1,
IPPK, DLG1, GUCA2A, RBX1, STRIP1, LAMTOR3, NSMCE2, CAP1, SEC63, H2AC7, ZNF442, LAMTOR1, PTRH1, COX7C, GOLT1B, HAPSTR1, HNRNPA0, PDCD7, NGDN, ZKSCAN5, GOLGA6L10, WDR33, LCN10, ZNF254, RINT1,
DIDO1, VPS37C, TOR2A, OR8A1, MRPL49, TRMT61A, H3-3A, REXO2, ZRANB2, PARS2, KRT10, THAP11, WSCD2, MIMS1, TAF1A, CFD, DNLZ, ZFC3H1, PFDN4, MED24, EIF1, FNTA, KRTAP15-1, CPOX, PHF23,
YPEL5, NSFL1C, SEPHS2, UPF3A, LAMTOR2, TFAP2C, LSM12, OR8D1, TNFAIP2, CCT7, TUBB3, DNAJC21, ERVW-1, CRACD, BICDL2, RBM18, ARRB1, CIRSR, LEO1, TARS2, SET, SPRING1, RHOQ, NPIPA1, CDS2,
EXOC2, SYT1, SLC25A3, HCRTR1, EMC1, ACOT12, FRG1, DGCR8, SPTLC1, ZNF133, MRPS11, TIMM23, ZNF629, FEM1A, CENPO, ZFP69B, RPL22L1, HSP90B1, BORCS8, MRPL28, SETD5, TPP2, INPP5K, PC, MRPL16,
LIMS1, COG4, ARMC6, RFC1, SLBP, STAT5A, THAP12, ATP5F1E, PRPF18, H2BC3, CCNB1, TMEM130, SMARCA5, USH1G, PGPEP1, KCNJ4, 729574, COX5B, LRRC37B, GFM1, CHGA, GTF3C3, LINC03124, BRK1, PPP1CA,
ZZZ3, HNRNPA2B1, KIDINS220, MRPL36, IFNLR1, YIPF5, ZEB2, HSD11B1L, ZFR, ARID2, AGAP5, PTCD3, IDH3A, OLFML3, MRPS14, AIP, CRIPT, NSMCE4A, ANKS6, FRG2, SDHC, MKNK1, EMC4, RPL35A, RRP36,
H2BC15, CENPS, RBSN, GTF2H2, TAF13, ZC3H7A, POGZ, GYS1, RICTOR, POP7, SIGLEC14, GOLGA8K, AASDHPPT, ZNF593, MTRNR2L1, WDR83OS, GPATCH1, PAPOLA, MKRN1, DNMT1, RASA4, PRODH2, OR1J1, FTMT, OXSM,
ZNF317, GPR17, CLDND1, YTHDC1, POU5F1B, DPH1, PRODH, FAAP20, AHCYL1, WDR88, GJD4, JHY, STIMATE-MUSTN1, YWHAZ, RAD51C, CMKLR1, NPB, OR11H1, DHX38, ACACA, ANKRD52, SAP130, UNC45A, KRTAP19-8, NEMF,
TMEM64, MDC1, VPS72, ZNF816-ZNF321P, CADM4, POTEC, CSDC2, EIF3L, HECTD1, MCL1, YJEFN3, GLRX3, RNF4, SGPP1, TAF6L, BCAN, FAM133B, DNM1, MRPL41, PDE4DIP, PRAMEF17, MRPL54, ARGFX, RGPD2, CMTR2,
GPR137, OGDH, TEX2, ZNF763, CEP350, TP53RK, TIPARP, RARRES2, PPP1R14B
